Organism: Mus musculus
Source: KnockTF
Method: differential expression after knockdown or knockout of a transcription factor or cofactor; direction is not given

Most changed genes, in the source's order (500):
Chac2, Sycp3, Ggcx, Atp12a, LOC100043315, Rps15a-ps6, Pcdhb22, Cfhr1, Mmp13, Casq2, Mbnl3, Ceacam14, Sst, Klrc2, Klra19, Wif1, 1700018B24Rik, Mia, Aard, Cd8b1, Obp1a, Cdh9, Hoxd1, Cts8, Cd200r1,
Guca2b, Dnajc5b, Slco1a6, Zfp40, Frmd6, Snapc5, Serpinb6c, Il25, Dema1, Hnf1a, Akr1c12, Mrgpra4, Gpr37l1, Tmt1a2, Ang, Prr5, Adcy8, Cd33, Gemin2, Rai2, Ctrb1, Shh, Fam227b, Tbc1d8b, Mkrn3,
Fut2b, Ptk6, Crisp3, Pip5kl1, Tmem243, Hsd3b1, Cnbd2, Sp100, Ca14, Lrrtm2, Wnt3, Irs2, Clec2i, Il5ra, Sipa1, Vpreb1a, Tspan4, Cox7a1, Piwil2, Icam1, Aldh3a1, Mgst2, Gmpr, Mcpt1, Gzmb,
Casp1, BC147527, Islr, Ccdc175, Tsku, Zfp354a, Resp18, Trpc6, Gng13, Hsd17b1, Ntng2, Fga, Traf1, Zbtb44, Zfp54, Ccdc163, Col26a1, Slc51a, Rnft1, Apoe, Ripply3, Olfm3, Sult1c1, Vmn1r53, Kctd11,
Myh8, Gzmd, Slc47a1, Pgk2, Adam25, Zfp959, Xist, Pcdhb12, Or4e2, Tbx21, Mmgt2, BC018473, Pdgfd, Krtap13, N4bp2l1, Plscr2, Reg4, Tcstv1a, Glrb, Mpzl2, Hsf2, Slco1c1, Il3, Tmed6, Nkapl,
Prmt6, Rdh1, Vmn2r-ps54, Pcdhb11, Pomt1, Sult1c2, Slc7a11, Slco6c1, Mc2r, Aif1, G6pd2, Mc1r, Igfbp3, Asb14, Fpr1, Ibsp, Rcvrn, Lgals3, Cybb, Itih1, Bpifa1, Havcr1, Ifi27l2a, Spaca7b, Ca6,
Synpr, Hand2, Trpv6, Rnase4, Sucnr1, Map3k5, Atp6v1g2, Irf2, Cst12, Tmprss5, Pi15, Myzap, Psg16, Sptbn4, Tmprss3, Sult3a1, Krtap5-4, Ube2d2b, Zfp820, Serpinf2, Adck1, Btk, Myl7, Hao2, Loxl1,
Aim2, Dmbx1, Klra1, Sp6, Asprv1, Slc26a5, Cfh, Gabrd, Heph, Moxd1, Cth, Cacna1a, Egfbp2, Grik2, Hmgb4, Tnnt2, Cnn1, Pde6a, Polr3g, Dock2, Itgam, Pex5l, Nkx3-2, Zfp455, Hspa2,
Rgl3, Ccdc82, Pcdhb21, Cldn4, Gm1976, Rec8, Obox3, St6galnac2, Spag1, Ppp1r42, Grap2, Wnt9b, Fhl2, Sirt4, Scgb3a2, Dcpp1, Acsm3, Slc27a3, Tubg2, Adam26a, Tm4sf20, Frzb, Acaa1b, Vmn1r51, Cfap184,
Slc43a3, Lman1l, Tlr8, Ppcs, Bmx, F3, Esrp1, Cpeb1, Stat5a, Ahrr, Ryr1, Cyct, Mal2, Rbm47, Ifna2, Tcfl5, Clrn3, Slfn3, Ptger3, Nek8, Ear1, Gabrg3, Coq3, Hoxc9, Ntf3,
D930048N14Rik, Tnfsf14, Speer4a1, Cplx3, Cytip, Psg17, Cox7c, Itgax, Klf16, Vmn1r58, Lmo7, Gzmm, Hemk1, Mt4, H2-Q10, Lyz1, Dlc1, Kcnk7, Pla2g5, Nkg7, Casp12, Trim15, Abcd2, Mlph, Ppp1r12c,
Svs6, Ccnb1ip1, Tex101, Ifi204, Lef1, Slc4a5, BC051019, Lama3, Dyrk3, Cmtm8, P4ha2, C2cd2, Fcgr3, Ces2e, Gc, Gdpd2, Krt23, Stx19, Mertk, Pcdhb3, Tssk6, Serpina5, Hgsnat, Ppp1r14d, Col12a1,
Batf, Hc, Cntnap1, Cd52, Map6, Nat2, Kcnj15, Tjp3, Vmn1r49, Pon1, Htr7, Ptpn18, Dnaaf11, Dnajb7, Gna15, Cd1d2, Strc, Maf, Trpt1, Sult1a1, Cyp4a31, Gstt3, Atoh1, Stag3, Txlnb,
Ncf1, Arhgef3, Tnfsf13b, Tmem192, Mcm9, Krt31, Acad10, Fahd1, Lao1, Pabpc2, Cpb2, Flnc, Chst12, Flywch2, Sh2b3, Cnr2, Muc5b, Tap2, Il15, Pah, Grin2b, Sil1, Lysmd1, Pdzk1, Vmn1r45,
Acvrl1, Tex16, Tnfsf10, Serpinb9c, Arhgap27, Nmnat1, Nmi, Madd, Slc6a14, Hsd3b2, Txndc11, Gmip, Hes7, Depdc1a, Zic2, Etohd2, Plekhs1, Mettl18, Actrt1, Enpp2, AI413582, Prl8a9, Lat, Bicc1, Atf3,
Rgr, Cabp4, Slc5a8, Gstm6, Or4e5, Ifitm1, Pde1c, Rom1, Sparcl1, Erap1, Pkib, Nppa, Cyp4f13, Nxnl2, Cxcl11, Emp1, Nudt7, Tmem53, Apcs, Lysmd2, Cd83, Scx, Tmem116, Amn, Casp4,
Fdxr, Bmp2, Tssk2, Smad9, Cox6b2, Pecam1, Trim34a, Cpb1, Hrh2, Cst6, Col4a4, Cxcl1, Rsph6a, Msh4, Or4e1, Gjb3, Phlda2, Akr1c21, Cdkn2b, Chrna7, Atp2a1, Cldn23, Stra8, Pate4, Rassf8,
Esrrb, Vps13c, Greb1, Hoxb4, Gtsf1l, Cyp3a16, Capza3, Cd55, Pth1r, H2-Q5, Il23a, Akr1c18, Rd3, Cmya5, Optc, Serpina6, Pld4, Nqo1, Arg1, Slc1a5, Hoxd9, Slc25a24, Zfp1, Cuzd1, Stk31,
Adamtsl4, Ddx60, Plag1, Tcea3, St6galnac6, Erbb4, Ccl22, Oas1h, Lat2, Blvra, S100a6, Hba-a1, Ankrd33b, Klrd1, Mrgpra1, Cpa3, Dbndd2, Smtnl1, St6galnac1, Ermap, Ghrh, Nfkbiz, Capn9, Mmp1b, Slamf6,
Odf4, Tmem82, Adamts15, Scn7a, Mtfp1, Ehhadh, Nxf7, Chrm1, Npy1r, Samt4, Parp12, Crygf, Fpr-rs3, Cyp4f14, Spp1, Ankrd12, Scube2, Kcnk13, Zfp764l1, Rpusd4, Magea5, Zfp112, Arhgap18, Rab20, Mapk13

Perturbed factor: E2f4 (DataSet_11_033)
